Gene set: CPC007 A375 24H-fu jmbii113b-10.0
Species: Homo sapiens
Database: Enrichr library LINCS L1000 Chem Pert
Set type: genes differentially expressed after treatment with a drug or compound
Resource: https://clue.io/

Up-regulated or higher (34):
- A4GALT (alpha 1,4-galactosyltransferase (P1PK blood group))
- ABCG1 (ATP binding cassette subfamily G member 1)
- ADAM28 (ADAM metallopeptidase domain 28)
- ADCK2 (aarF domain containing kinase 2)
- ALPK1 (alpha kinase 1)
- APOE (apolipoprotein E)
- ARHGAP35 (Rho GTPase activating protein 35)
- ARID1A (AT-rich interaction domain 1A)
- ARL6IP1 (ARL6 interacting reticulophagy regulator 1)
- CASKIN2 (CASK interacting protein 2)
- CDK10 (cyclin dependent kinase 10)
- CDKN1C (cyclin dependent kinase inhibitor 1C)
- CLN3 (CLN3 lysosomal/endosomal transmembrane protein, battenin)
- DBH (dopamine beta-hydroxylase)
- DUSP22 (dual specificity phosphatase 22)
- ECEL1 (endothelin converting enzyme like 1)
- EDEM3 (ER degradation enhancing alpha-mannosidase like protein 3)
- EN1 (engrailed homeobox 1)
- EPB41L2 (erythrocyte membrane protein band 4.1 like 2)
- FAM131B (family with sequence similarity 131 member B)
- FAM193A (family with sequence similarity 193 member A)
- GAR1 (GAR1 ribonucleoprotein)
- HUS1 (HUS1 checkpoint clamp component)
- KDM4B (lysine demethylase 4B)
- NOX4 (NADPH oxidase 4)
- PATJ (PATJ crumbs cell polarity complex component)
- PGM1 (phosphoglucomutase 1)
- PRKCI (protein kinase C iota)
- RPAP1 (RNA polymerase II associated protein 1)
- SMYD3 (SET and MYND domain containing 3)
- TBC1D9B (TBC1 domain family member 9B)
- TBKBP1 (TBK1 binding protein 1)
- TMEM109 (transmembrane protein 109)
- UGGT1 (UDP-glucose glycoprotein glucosyltransferase 1)

Down-regulated or lower (58):
- ERG (ETS transcription factor ERG)
- CREBBP (CREB binding lysine acetyltransferase)
- RNH1 (ribonuclease/angiogenin inhibitor 1)
- C1orf54 (chromosome 1 open reading frame 54)
- ZNF768 (zinc finger protein 768)
- GNAQ (G protein subunit alpha q)
- ADGRA2 (adhesion G protein-coupled receptor A2)
- ITGB3 (integrin subunit beta 3)
- AANAT (aralkylamine N-acetyltransferase)
- ATP6V0E1 (ATPase H+ transporting V0 subunit e1)
- PPP2R5D (protein phosphatase 2 regulatory subunit B'delta)
- ANAPC5 (anaphase promoting complex subunit 5)
- DLEC1 (DLEC1 cilia and flagella associated protein)
- PTPRA (protein tyrosine phosphatase receptor type A)
- CNMD (chondromodulin)
- CREB1 (cAMP responsive element binding protein 1)
- BMP3 (bone morphogenetic protein 3)
- DHRS2 (dehydrogenase/reductase 2)
- CAV1 (caveolin 1)
- NR2F6 (nuclear receptor subfamily 2 group F member 6)
- CTSE (cathepsin E)
- PMPCA (peptidase, mitochondrial processing subunit alpha)
- LINC00574 (long independently transcribed non-coding RNA 574)
- CDC14B (cell division cycle 14B)
- NPBWR2 (neuropeptides B and W receptor 2)
- APBA1 (amyloid beta precursor protein binding family A member 1)
- PMP22 (peripheral myelin protein 22)
- FLJ11292
- ATXN10 (ataxin 10)
- FOLH1 (folate hydrolase 1)
- TMEM230 (transmembrane protein 230)
- LSM14A (LSM14A mRNA processing body assembly factor)
- COL2A1 (collagen type II alpha 1 chain)
- GRN (granulin precursor)
- MFSD1 (major facilitator superfamily domain containing 1)
- COL4A3 (collagen type IV alpha 3 chain)
- GNL3L (G protein nucleolar 3 like)
- ARHGAP33 (Rho GTPase activating protein 33)
- SOS2 (SOS Ras/Rho guanine nucleotide exchange factor 2)
- SOX11 (SRY-box transcription factor 11)
- GATA3 (GATA binding protein 3)
- AOX1 (aldehyde oxidase 1)
- HBB (hemoglobin subunit beta)
- PNLIPRP2 (pancreatic lipase related protein 2 (gene/pseudogene))
- EIF3H (eukaryotic translation initiation factor 3 subunit H)
- CTRB2 (chymotrypsinogen B2)
- NPRL3 (NPR3 like, GATOR1 complex subunit)
- GNAS (GNAS complex locus)
- EPS8 (EGFR pathway substrate 8, signaling adaptor)
- HLA-DRA (major histocompatibility complex, class II, DR alpha)
- CPLX2 (complexin 2)
- COL10A1 (collagen type X alpha 1 chain)
- KLC2 (kinesin light chain 2)
- PUF60 (poly(U) binding splicing factor 60)
- LGI1 (leucine rich glioma inactivated 1)
- CAST (calpastatin)
- HTR3A (5-hydroxytryptamine receptor 3A)
- ST3GAL6 (ST3 beta-galactoside alpha-2,3-sialyltransferase 6)
